Organism: Homo sapiens
Source: Harmonizome dataset Tahoe Therapeutics Tahoe 100M Perturbation Atlas
Set type: drug perturbation
Association: gene-drug perturbation associations by differential expression of gene following drug perturbation
Measurement: gene expression by RNA-seq

Increased expression (100):
NDRG1 PDE4D KRT17 MMAB SBF2 ELL2 RPS6 NAMPT KMT2E EZR FLNB MEF2A NKD1 ZNF207 ADAMTS6 GBE1 RPS12 HSP90AB1 ESYT2 RPL12 PABPC1 NPM1 TANC2 STAT6 AKAP12
NAV2 FAM13A ERRFI1 YWHAG MT2A IGF2BP2 CXCL8 NEK7 PEAK1 ANXA1 CD55 MATR3 MCL1 P4HA1 SLC38A1 ITGA5 FTH1 SLTM RAB7A SPAG9 TBC1D15 RPS20 APBB2 SERPINE1 TPT1
ZNF292 COL8A1 HOOK2 DSPP FNDC3B PCBP2 TPM3 STAT3 CDK6 CNKSR3 SLC2A3 TBC1D5 RAP1B RPL4 GPHN ATXN1 RPL31 JMJD1C RPL35A RPS27A AGFG1 NEDD4L BRAF BRWD1 TAF15
SRPK2 KDM6A FZR1 MUC16 NOP58 PHF3 RNF24 SIPA1L3 MED12 ASCC3 GLS2 SRSF4 BHLHE40 HBP1 PLOD2 TRIO RPS8 ASAP2 FAM168B AP3B1 TPR RPS5 ATP2C2 HSPB1 KDM4C

Decreased expression (100):
ITGA2, NPEPPS, LMO7, MAGI2, CEACAM6, PRELID2, FN1, DOCK5, SEMA3C, MYO1E, LOC112694756, TXNIP, GRB10, WARS1, SMYD3, IFI16, DSG2, MAST4, YWHAZ, DSCAM, PRSS23, SAMD9, AHNAK, NEBL, GRAMD1B,
BTG1, ATOSA, MGAT5, CEACAM5, NBEA, RNF213, BAZ1A, HOOK3, PHLDB2, F3, AGAP1, ZMYND8, FBXL20, ABHD17C, SAMD4A, CCNI, KIAA1217, MDM2, TNRC6B, ZMYM2, RORA, CSDE1, GULP1, GLIS3, RSAD2,
ZNF217, FOXP1, USP53, BPTF, INHBA, GOLGB1, RUFY1, FOXO1, ARHGAP21, CDK12, VCAN, GPRC5A, RIGI, HSP90B1, TMEM41B, WSB1, ARHGAP5, ABTB2, ANTXR2, EXT1, NCOR1, AKAP9, TMEM87A, ERO1A, TNPO1,
RICTOR, OSMR, SMOC1, ANXA2, MDGA2, MINDY2, FHIP1A, ZNF638, CEP350, CD2AP, FBXL17, S100A10, DENND1A, TBC1D14, ASAP1, PLS3, BBX, PLAUR, ANKRD17, FMN1, ARF1, CUX1, NIPBL, AK1, HUWE1

Set: Zileuton_NCI-H2122
Zileuton perturbation in NCI-H2122 cell line (Tahoe Therapeutics)
